Volasertib_A-427
Homo sapiens, Harmonizome dataset Tahoe Therapeutics Tahoe 100M Perturbation Atlas

Volasertib perturbation in A-427 cell line (Tahoe Therapeutics)

Set type: drug perturbation
Association: gene-drug perturbation associations by differential expression of gene following drug perturbation
Measurement: gene expression by RNA-seq

Increased expression (100):
SEMA3A, MMP12, ROBO2, DST, ERRFI1, DCBLD2, XPO1, SCD, USP34, SMYD3, WWOX, YAP1, PUM2, EPHA6, PTGES3, PPP6R3, TMEM41B, TXNRD1, TENM3, KDM3A, TAS2R14, IGF2BP3, RRM2, HNRNPU, ZNF292,
NLGN1, HNRNPA2B1, TRIO, LRBA, FUS, ZSWIM6, CLTC, SEMA3C, RAD51B, NIPBL, IMMP2L, ASPH, ARL15, ERC1, RAB1A, SMCHD1, FNIP1, ATP11A, ZBTB20, CRIM1, VMP1, NRXN3, PCDH7, ANKS1B, IPO7,
AFF4, BIRC6, HIVEP2, TAF15, ZNF638, FHIT, ECT2, USP9X, PHC3, NF1, CAMKMT, EIF4B, TBC1D5, EIF4G2, ADIPOR2, EXOC6B, RBM39, CEP192, TBK1, STAT3, CANX, NAP1L1, ERBB4, TNPO1, YEATS2,
POLA1, SPAG9, REV3L, AKT3, MARCHF6, DHX36, RAB7A, FNDC3B, DNAJC13, GSK3B, HDLBP, ARB2A, EIF4A2, ACTR2, ANKIB1, HDAC9, PSME4, RABGAP1L, JMJD1C, SPIDR, FER, ATP2C1, MATR3, LRMDA, RSRC1

Decreased expression (100):
AREG, GAPDH, VIM, TMSB10, FTL, PTMA, RPS12, HSP90AA1, EGR1, RPL35A, RPL37A, RPS8, RPS3, RPS29, ACTG1, RPS13, RPL23, RPL31, CCN2, GCG, RPS6, RPLP2, RASAL2, RPS27A, TPT1,
TUBA1B, RPL26, RPL36, RPL19, PFN1, POTEF, ATP5F1B, RPL12, RPS19, HMGA1, RPL9, RPS23, INTS6, CNRIP1, RPL15, MYL12B, RPS14, RPL37, SERPINB2, HMGA2, RPS16, VDAC1, RPS25, TPI1, RPS27,
HLA-A, S100A11, S100A10, RPS11, MYL12A, PRDX1, EIF1, RPL13A, RPL11, RPS17, RPL5, RPS15, RACK1, SMURF2, TRMT112, RPS10, GATAD2B, RSU1, TM4SF1, RPL28, RPS21, RPL34, RPL8, EIF5B, RPLP1,
LOC112694756, RCC1, NAV3, LRRC23, UBA52, RPS24, RPL10A, NME2, MARCHF4, RPL27, S100A9, VPS72, HSPB1, RPL7A, HDGF, GNAS, TBCA, RPL36A, PDCD5, S100A6, COX4I1, RPL38, SPCS1, UQCRB, RPL18
